Set: KRT23
Species: Homo sapiens
Database: Harmonizome dataset LINCS L1000 CMAP CRISPR Knockout Consensus Signatures
Description: keratin 23, type I. The protein encoded by this gene is a member of the keratin family. The keratins are intermediate filament proteins responsible for the structural integrity of epithelial cells and are subdivided into cytokeratins and hair keratins. The type I cytokeratins consist of acidic proteins which are arranged in pairs of heterotypic keratin chains. The type I cytokeratin genes are clustered in a region of chromosome 17q12-q21. Alternative splicing results in multiple transcript variants. [provided by RefSeq, Sep 2013] (NCBI Entrez Gene Database, 25984)
Link: https://ncbi.nlm.nih.gov/gene/25984
Set type: gene perturbation
Association: gene-gene associations by differential expression of gene A following perturbation of gene B
Measurement: gene expression by L1000 assay

Increased expression (250):
KRT14, TIMM22, HSPA1A, SERPINB2, LTF, PLK2, PEG10, CA2, MT1X, S100A9, KRT17, HMOX1, TM4SF1, ANXA1, GADD45A, FTH1, HTRA1, DEFB1, CHAC1, H2BC12, ZMAT3, ASS1, GABRP, ZNF91, STC2,
H2AC6, MT1G, H2BC5, CDKN1A, ATP6V1D, SCGB2A2, BIK, CA12, SLPI, PROM1, ACTN1, CTSD, EVI2A, MT1HL1, BAMBI, OXA1L, MT1H, PTP4A1, TSPO, RGS4, RSL1D1, RND3, KLK10, SLC5A6, PPIF,
CXCL8, MT1E, CRK, SGK1, STXBP2, MT1F, HSPA2, GRAMD2B, H1-2, HSPH1, UQCRH, VTCN1, CYP1B1, PRSS21, GPX1, SMURF2, CRABP1, VEGFC, IFIT3, ARMCX3, RCAN1, LITAF, KRT7, BCL2A1, KYNU,
DSP, FSCN1, BASP1, TNFRSF12A, IER5, DNAJB1, RELB, AMDHD2, MICB, KRT5, OXTR, CTSG, RUNX3, TGFB1, KRT16, PDZK1IP1, ATP5MJ, IL18, RALA, NXN, DRC9, CRYAB, RHOF, MAP1LC3B, NEU1,
CFB, FST, CITED2, PLAAT3, ANXA3, SNX11, DNAJB2, ARMCX6, KLK5, RPS27L, BEX3, ASNS, DDIT3, MICAL2, S100A8, MT2A, SLC3A2, PEG3, DKK1, GPR137B, PPP1R15A, AREG, QDPR, ALOX5AP, SOX9,
PITX3, SULT1C2, BBOX1, SLC31A2, COG7, FOSL2, SGCE, CLTB, PRSS23, PDCD4, RGS10, LCN2, BST2, JUNB, PMAIP1, TRIM29, HDAC9, AK4, EGR1, GALNT1, KLK11, ZKSCAN1, WDR7, ADM, PYCARD,
SCGB1D2, NUPR1, SUPV3L1, APOBEC3B, TAX1BP3, PLAU, SRPRB, UROD, HSPA6, TIPARP, CEBPG, VGLL4, RBM34, GPRC5B, ATP6V0B, TFRC, TUBA4A, CCR7, TSC22D2, JMJD6, MCTP1, WWC1, CAST, CD37, MCOLN1,
EXOSC4, DNAJC6, FTL, MBL2, SERPINH1, IL6ST, KLHL21, PIK3CD, HSPB1, ATF3, BUD31, AKAP9, SLC39A14, SLC38A1, CD59, TRIB2, SCGB2A1, S100A12, AZU1, LRRC8D, F3, FKBP11, MINK1, GATAD1, SNAI2,
ZNF586, COL9A3, VAMP2, NCDN, HBD, AKIRIN1, METRN, MALT1, TYMP, NAB1, PXDC1, ITGAM, CRABP2, COTL1, RHOD, CCL5, FHL2, THBS1, ELF4, PUM3, SLC7A11, RIN3, EHD1, PNMA8A, SLC39A4,
ADAMTS1, ZIC1, ID3, ARPC1B, EFHD1, ACSL3, SEC11A, C21orf91, PLAUR, POLDIP2, TCEAL9, GPRC5A, PSTPIP2, BTF3P11, PPBP, GLA, ZNHIT1, PFN2, KCTD12, PLIN3, LY96, NOSIP, MICA, FOSB, TRIP6

Decreased expression (250):
DES, PCP4, HOPX, PLN, CEACAM5, MYH11, PRUNE2, RPS4Y1, LGR5, CEACAM6, LMO3, PDLIM3, DPYSL3, SMC1A, SFTPA2, SELENOP, MAOA, SPARC, CD99, MOXD1, CYP2B6, HBB, CHRDL1, HMGB3, PRKDC,
BCHE, IGFBP5, CES1, DACH1, GSTA4, MGP, FXYD6, NELL2, SYBU, STON1, ACSL5, HSPB8, AQP3, IL33, SORBS1, AGR2, ANOS1, SFTPB, TMSB15A, SCNN1A, LRP4, SCD5, FGF13, CEP15, HNRNPA3,
RGS5, AMACR, HPGD, PRDX2, FRZB, TNS1, ATP1A2, MANSC1, TFPI, PCSK1, PDZRN3, CALCA, APLP2, HSD11B1, NDNF, ALDH1A2, COL14A1, OLFM1, ZDHHC6, ASCL1, HS3ST1, KANK2, RASL12, SCGB1A1, INSIG1,
FHL1, DHFR, TSPAN8, QPCT, MSMB, DCLK1, REEP1, OPHN1, EMP2, ACTG2, PAFAH1B1, HEY1, RETREG1, COL1A2, MSX1, PTPRN2, CYP2A6, FGFR1, NLGN4X, CXCL14, OIP5, MAP7, SPARCL1, SPOCK1, NUSAP1,
RET, ALDH3A2, CACNA2D2, SLIT2, PPP1R3C, FZD10, PTCH1, A2M, LPCAT1, PRKCB, NEBL, IMPA2, PLEKHA5, PCCA, AQP1, ISL1, FABP6, RAD51AP1, PLCB4, RARRES2, SFTPC, CD200, RAMP1, ACTC1, ADGRF5,
C7, TSPAN13, AOC3, TMX4, ISOC1, RAPSN, CYP39A1, NDC80, GPSM2, MTUS1, ICMT, TMEM176B, CHEK2, PBX1, TRAF5, CD302, GINS1, TSPAN12, XPO7, LAMA4, MFAP4, HOMER2, LMOD1, TMEM255A, BARD1,
NRN1, HNRNPA2B1, ZDHHC17, PUF60, NEIL3, PDZRN4, ACKR3, CELSR1, PGAP1, MATN2, COLEC12, PAGE4, TBX3, PCMTD2, WNT5A, SORL1, ALDOC, DKK3, ACP3, IL13RA2, FILIP1L, ATP2A2, HELLS, CASP10, PSMD4,
PLCB1, NKX2-1, P4HB, SSBP2, NPTX2, TNC, CH25H, BCLAF1, COL4A6, TARDBP, FOXA1, HNRNPR, TFF3, CA3, SRSF4, ALDH5A1, CNN1, PRRX1, RADX, HMGB1, CPA3, PKIA, EXPH5, GSTT1, KIF20A,
ADGRG2, DEFA5, NUDT11, EPS8, RPS6KA5, AGTR1, ATP2C2, MFHAS1, SELENBP1, FANCL, FRY, NPM3, RAB25, NCAPD3, RUFY3, LOC730101, TERF1, SEPTIN10, SEMA3C, HEY2, GPM6A, FAR2, FOXF1, HSD17B6, SFTPD,
GNAS, PSD3, FXYD1, DMBT1, PHC1, SUB1, RUBCNL, MYOT, SLC35A5, RNF128, KCNN2, SYT1, CD1E, AKAP7, FBXO21, TMEM109, AGA, CARTPT, TMEM100, AKR1C3, CASQ2, ADAMTSL3, PRKD3, SORD, OLFM4
